# Dapagliflozin_LS 180

Organism: Homo sapiens
Source: Harmonizome dataset Tahoe Therapeutics Tahoe 100M Perturbation Atlas
Set type: drug perturbation
Association: gene-drug perturbation associations by differential expression of gene following drug perturbation
Measurement: gene expression by RNA-seq

Dapagliflozin perturbation in LS 180 cell line (Tahoe Therapeutics)

Increased expression (100):
EEF2 FAT1 PDIA4 GOLGA4 P4HA1 SPTBN1 ITGA6 KRT18 HSP90AB1 GPRC5A DSPP ZFAND3 NDRG1 MDM2 NFAT5 VEGFA FLNB MACF1 EREG SETD5 RNF145 AGAP1 FAM13A MBNL2 CALR
PLEC FBXW7 MED13L FTH1 MYH9 HSP90B1 CCNY TAF15 PIGR ATXN1 MYO5B AHNAK ANKRD11 TPD52 COPA PTEN TNS4 KMT2C UBA6 APBB2 DSCAM RBPJ MUC6 CEMIP WAC
SLC2A1 GFPT1 BIRC6 KRT8 HDLBP SPTAN1 TXNIP ANKRD17 LRBA MLEC CANX APP EEF1A1 MGAT5 BTBD9 CASK MCTP2 CD2AP EIF4A2 NBAS MAML3 TBC1D22A KDM6A UBE2H USP3
BCL2L1 PTK2 JMJD1C FNDC3B OGA ZNF292 ETS2 ITPRID2 LPP NCOR1 CTNNA1 TMF1 P4HB GNAQ PPP2R2A GPHN NCOR2 PSME4 BAZ2B PUM2 SUCO KDM2A CSDE1 SBF2 PCCA

Decreased expression (100):
- TMSB10 (thymosin beta 10)
- PTMA (prothymosin alpha)
- CD55 (CD55 molecule (Cromer blood group))
- TPT1 (tumor protein, translationally-controlled 1)
- RPS6 (ribosomal protein S6)
- RPLP1 (ribosomal protein lateral stalk subunit P1)
- GAPDH (glyceraldehyde-3-phosphate dehydrogenase)
- NPSR1 (neuropeptide S receptor 1)
- RPL35A (ribosomal protein L35a)
- RPS8 (ribosomal protein S8)
- ONECUT3 (one cut homeobox 3)
- RPL23 (ribosomal protein L23)
- RPL26 (ribosomal protein L26)
- RPL34 (ribosomal protein L34)
- RPLP2 (ribosomal protein lateral stalk subunit P2)
- RPL12 (ribosomal protein L12)
- RPS24 (ribosomal protein S24)
- ACTG1 (actin gamma 1)
- LOC102724023 (glutamine amidotransferase class 1 domain containing 3B)
- S100A6 (S100 calcium binding protein A6)
- RPL9 (ribosomal protein L9)
- POF1B (POF1B actin binding protein)
- SLC12A2 (solute carrier family 12 member 2)
- VCL (vinculin)
- RPL36 (ribosomal protein L36)
- S100A10 (S100 calcium binding protein A10)
- RACK1 (receptor for activated C kinase 1)
- EPCAM (epithelial cell adhesion molecule)
- KLF6 (KLF transcription factor 6)
- HMGB1 (high mobility group box 1)
- RPL5 (ribosomal protein L5)
- RPS21 (ribosomal protein S21)
- RPL38 (ribosomal protein L38)
- TAF1D (TATA-box binding protein associated factor, RNA polymerase I subunit D)
- MUC5AC (mucin 5AC, oligomeric mucus/gel-forming)
- RPLP0 (ribosomal protein lateral stalk subunit P0)
- ACTN4 (actinin alpha 4)
- DDX5 (DEAD-box helicase 5)
- RAD21 (RAD21 cohesin complex component)
- RPL30 (ribosomal protein L30)
- RPS19 (ribosomal protein S19)
- FTL (ferritin light chain)
- AGR2 (anterior gradient 2, protein disulphide isomerase family member)
- EIF1 (eukaryotic translation initiation factor 1)
- RPS29 (ribosomal protein S29)
- RPS27 (ribosomal protein S27)
- LDHA (lactate dehydrogenase A)
- RPL28 (ribosomal protein L28)
- RPS2 (ribosomal protein S2)
- RPS12 (ribosomal protein S12)
- RPL17-C18orf32 (RPL17-C18orf32 readthrough)
- RPL35 (ribosomal protein L35)
- BTG1 (BTG anti-proliferation factor 1)
- KLF5 (KLF transcription factor 5)
- ATP2B1 (ATPase plasma membrane Ca2+ transporting 1)
- RPL37 (ribosomal protein L37)
- RPS20 (ribosomal protein S20)
- RPL32 (ribosomal protein L32)
- HSP90AA1 (heat shock protein 90 alpha family class A member 1)
- FHL2 (four and a half LIM domains 2)
- IER3 (immediate early response 3)
- RPL7 (ribosomal protein L7)
- ANXA1 (annexin A1)
- RPS3 (ribosomal protein S3)
- EGR1 (early growth response 1)
- TUBB4B (tubulin beta 4B class IVb)
- NAP1L1 (nucleosome assembly protein 1 like 1)
- MYL12A (myosin light chain 12A)
- NR4A1 (nuclear receptor subfamily 4 group A member 1)
- LGALS3 (galectin 3)
- HMGA1 (high mobility group AT-hook 1)
- RPL27A (ribosomal protein L27a)
- ARL6IP1 (ARL6 interacting reticulophagy regulator 1)
- RPS14 (ribosomal protein S14)
- RPL13A (ribosomal protein L13a)
- RPL27 (ribosomal protein L27)
- MYL12B (myosin light chain 12B)
- RPS25 (ribosomal protein S25)
- ATP5F1B (ATP synthase F1 subunit beta)
- RPS27A (ribosomal protein S27a)
- EEF1B2 (eukaryotic translation elongation factor 1 beta 2)
- CD44 (CD44 molecule (IN blood group))
- NACA (nascent polypeptide associated complex subunit alpha)
- MARCHF3 (membrane associated ring-CH-type finger 3)
- PRG2 (proteoglycan 2, pro eosinophil major basic protein)
- CALM1 (calmodulin 1)
- RBM25 (RNA binding motif protein 25)
- LMNA (lamin A/C)
- BAIAP2L1 (BAR/IMD domain containing adaptor protein 2 like 1)
- RPL19 (ribosomal protein L19)
- ABLIM1 (actin binding LIM protein 1)
- LRRK1 (leucine rich repeat kinase 1)
- NPR2 (natriuretic peptide receptor 2)
- RPS13 (ribosomal protein S13)
- GNAS (GNAS complex locus)
- PFN1 (profilin 1)
- TRIB1 (tribbles pseudokinase 1)
- SOX4 (SRY-box transcription factor 4)
- ADIPOR2 (adiponectin receptor 2)
- SLC38A2 (solute carrier family 38 member 2)
